Organism: Homo sapiens
Source: Enrichr library LINCS L1000 Chem Pert
Set type: genes differentially expressed after treatment with a drug or compound
Resource: https://clue.io/

Up-regulated or higher (29):
- TALDO1 (transaldolase 1)
- CTNNA1 (catenin alpha 1)
- CALU (calumenin)
- BEX4 (brain expressed X-linked 4)
- C5 (complement C5)
- ZC3H7B (zinc finger CCCH-type containing 7B)
- BOP1 (BOP1 ribosomal biogenesis factor)
- KRIT1 (KRIT1 ankyrin repeat containing)
- GABRG2 (gamma-aminobutyric acid type A receptor subunit gamma2)
- ABCD3 (ATP binding cassette subfamily D member 3)
- IGHM (immunoglobulin heavy constant mu)
- ARHGAP35 (Rho GTPase activating protein 35)
- APOA1 (apolipoprotein A1)
- JMJD7 (jumonji domain containing 7)
- MSX1 (msh homeobox 1)
- DDX28 (DEAD-box helicase 28)
- APOE (apolipoprotein E)
- ASTN1 (astrotactin 1)
- RBM15B (RNA binding motif protein 15B)
- HTR5A (5-hydroxytryptamine receptor 5A)
- LYRM1 (LYR motif containing 1)
- TANC2 (tetratricopeptide repeat, ankyrin repeat and coiled-coil containing 2)
- BTD (biotinidase)
- XPNPEP2 (X-prolyl aminopeptidase 2)
- MRPS16 (mitochondrial ribosomal protein S16)
- ITCH (itchy E3 ubiquitin protein ligase)
- NOX4 (NADPH oxidase 4)
- DUSP3 (dual specificity phosphatase 3)
- ACTL7A (actin like 7A)

Down-regulated or lower (15):
- EGLN1 (egl-9 family hypoxia inducible factor 1)
- IL1R1 (interleukin 1 receptor type 1)
- ADRA1A (adrenoceptor alpha 1A)
- DPF2 (double PHD fingers 2)
- CAPRIN1 (cell cycle associated protein 1)
- CAPNS1 (calpain small subunit 1)
- P4HA2 (prolyl 4-hydroxylase subunit alpha 2)
- HIF1A (hypoxia inducible factor 1 subunit alpha)
- AURKA (aurora kinase A)
- CAPN9 (calpain 9)
- HNRNPH2 (heterogeneous nuclear ribonucleoprotein H2)
- PTPN14 (protein tyrosine phosphatase non-receptor type 14)
- FBN1 (fibrillin 1)
- FKBP4 (FKBP prolyl isomerase 4)
- TMCO1 (transmembrane and coiled-coil domains 1)

Gene list: CPC011 VCAP 24H-pterostilbene-10.0
